Organism: Homo sapiens
Source: Enrichr library Sciplex Drug Perturbation Signatures 2025
Set type: genes differentially expressed after treatment with a drug or compound
Resource: https://jaspar.elixir.no/

Up-regulated or higher (500):
SLC20A2, RAD51B, HNRNPA1, MED15, ANKIB1, CCHCR1, INVS, SNRPE, ANP32A, SKA2, SPATS2, NCOR1, NFAT5, NUP62, SUPV3L1, ABL1, OGDH, USP6NL, MCPH1, TMEM120B, BUD23, DDX10, RIOK3, TRIM24, KDM3B,
TRNAU1AP, CNTNAP2, CR1L, COG4, UVRAG, GAPDH, TCEA1, FBXL20, FANCA, KCNQ4, MORC3, LTN1, VPS72, RPTOR, NOSTRIN, SRPK1, NFIA, OLA1, TMEM248, BCAT1, SMARCC2, MAP3K2, ZNRF2, COPB2, SGMS1,
PHKB, ASXL2, TFR2, AFF1, NSD1, SNX9, ERI1, EIF4B, TAGLN2, ESYT1, ABI1, SLC30A6, NCALD, BIRC6, COMT, KNL1, RPS12, MPZL1, PPARGC1B, PRPF3, GORASP2, KHDRBS1, GTF2I, SERINC3, AGAP3,
ICAM1, PSMB7, TLK2, ITGA5, MTHFR, SEM1, SORT1, TTC3, PPIB, NIPA1, PSMD14, SEC31A, CMBL, RASSF1, CBX5, TRPS1, PRKDC, DDIT4, LCOR, CDK12, POTEF, CANX, HNRNPR, STIL, AREL1,
PUS1, MAPKAP1, NCAPD2, HERC4, R3HDM2, PACS1, THOC1, DENND4C, UBAP2, FLNA, GOLGA4, RHOBTB1, RPS5, INTS6, RNF24, CBFB, UBE4B, THRAP3, IMMP2L, ITFG1, CHPF, ANKRD11, RPL14, ERI3, UBE2H,
RBFOX2, SNRNP70, CIZ1, LMAN1, MRPL13, PSME3IP1, KANSL1, OS9, GNGT1, OGA, WNK4, RAB11FIP3, LARP1, LIMK1, REEP5, UQCRC2, VMP1, ZNRF1, WAC, WDR43, DNAAF9, SPTB, CCNT2, KLHL24, CTCFL,
BRCA1, CAMSAP1, PDLIM1, MXI1, ZNF846, HERC1, KYAT3, FAM117A, FAM3A, EDEM3, PABPC1, CWC27, MLXIP, NSUN6, PHIP, TNPO3, SMC1A, TM9SF4, ACD, HDAC6, MAP7, YIF1B, VDAC2, SSX2IP, ESYT2,
IMMT, IGF2BP2, WWP2, JAK2, FDFT1, GMDS, FBXL4, ZNF367, SNX6, CCAR1, GATB, APTX, NUB1, OSBPL8, NCOA1, GLYAT, PFKFB4, MUSK, ATP9B, SUPT3H, FANCL, SMC6, TP63, CCDC12, TFRC,
PHLPP1, BAZ1B, CAPN7, STAT5B, SCAND3, TTF1, PRKAR2B, CD46, RPL32, ESR1, ARID1A, SEC62, GEN1, VTA1, AFF4, POLA2, LRBA, STING1, PROSER3, ZNF804B, UBE3C, TOGARAM1, SMCHD1, PCGF5, SCLT1,
SLK, RBM20, HIPK3, NOC2L, NR3C1, GPAT3, KMT2A, AK2, PNISR, LARS1, KIF18B, DHX36, AMMECR1, LYPLA1, MICU1, TGFBR1, LDLR, KIAA0319L, PTDSS2, COX6A1, EIF3B, MCM8, USP20, RPL37A, NSD3,
U2SURP, SUMF1, ARFGEF1, EXOC4, ADAM17, EMSY, ZNF75D, CCNY, TBL1X, MCM6, LAPTM4B, PEX14, ARHGAP15, DSCAM, MAP3K5, PIGL, MORC2, WDR70, P4HA1, RSRC2, POLR3A, SERPINA2, TLN1, MFGE8, SLC6A8,
DNAJC1, E2F3, PLCB1, SCAF11, ATP2B4, CLIC1, TMCO1, RPLP2, TXLNG, MTHFD1L, PDPR, KLHL5, NUP153, PLIN4, NBAS, DPP8, MIS18BP1, FERMT3, SNX13, EHBP1, CKAP5, DPY19L3, PARG, PRKX, DHRS3,
ARHGAP11B, NETO2, ACTR2, SCD, LRRFIP2, SEC16A, SDCCAG8, MND1, UIMC1, BTNL9, PHGDH, UPF2, SYNRG, KDM4B, TRIM14, DCTN2, SS18, RBMX, SERPINB6, PCCA, UBE2K, PPP2R5C, PPP2R2D, FAM120B, SLC35F2,
RPS20, CDC42BPA, VAPA, SND1, LIMK2, THOC2, NCAPD3, BIRC5, SRPK2, RPSA, ARID1B, KDM4C, CDC42BPB, ETFA, FRYL, UBR4, SMC4, XRN1, TMEM267, STRBP, MRI1, BRD10, DROSHA, NHLRC2, BSG,
QRICH1, NUMB, PDE7A, LDB2, ADD3, PTPRJ, VWA8, SERPINB1, ARID2, BMS1, LRP8, PKN1, RNF149, LYL1, PKM, OST4, MSH2, F11R, TAX1BP1, SRBD1, SPRED2, SLC25A37, IPO9, PPP3CC, RBL1,
GATAD1, PPM1G, TEX9, ZNF420, OSBPL5, CAVIN1, BCL7A, GLG1, SMYD4, TANGO6, MYO9B, RAB3GAP1, SS18L2, SNX29, MYH10, GSE1, PDXDC1, DMD, BCAS3, IST1, TK1, OSBP, TOPBP1, URB1, TEX2,
NCOA3, AGPAT3, PRKCB, BABAM2, FBXL13, CMC4, FTL, PIGU, ACTR3C, SREBF1, XPO1, ABHD18, PBRM1, RNF38, HIPK2, DYNC2I1, CLASP1, TOMM40, LETMD1, WARS1, FAF1, ITPK1, ZNF431, CLASP2, CHD9,
ST3GAL2, UBA2, FANCI, QKI, VIM, ERCC2, RAD18, RPS3, RAB22A, ADGRB3, LOC112694756, HMGCS1, MTIF2, GRB10, NQO2, INTU, RPLP0, COX8A, ITSN2, NPRL3, IKBKB, CARM1, TMEM131, ASH2L, MMS22L,
ELP2, DNAJC5, SEC13, SCAMP1, LRIF1, XIAP, LPAR5, RNMT, INSIG1, ZC3H14, KAT8, ANKRD26, PPP2CB, ENOSF1, DNAJB14, ARIH2, ACER3, PDIA6, DBF4, ATP5F1E, CUL5, TMEM41A, INIP, EZR, IP6K1,
RPLP1, WAPL, HYCC2, NME1, GTF2IRD1, MKRN2, NARS2, NCAPG2, BTRC, KSR1, SNRNP200, UBE2I, PRDX2, RAB10, CEP95, PPP6R3, NAPB, B3GALNT2, RAB31, ATAD2, CDYL, UBE2D3, MESD, UNC13D, LSM3

Down-regulated or lower (498):
PTBP3, COPS2, CD164, STRN3, LMNB1, SCFD2, PTPRB, UBR5, FAM20B, MED27, KAZN, DLG1, ANP32B, ZNF789, GLB1, OPA3, CMSS1, CNOT6L, GOLGA2, SEPTIN6, ATP2B1, TCAIM, SLTM, MED13, EIF1,
ITGB1, CNOT4, SERF2, MTREX, JMJD1C, IWS1, DDX46, SPC25, RAB11FIP1, TAF8, JARID2, ADNP, TCF25, TCOF1, STAT1, CREBBP, RELN, KIAA1328, MYL4, TMEM59, RUNX1, BIN3, INTS10, ZMYM4, STK40,
MED13L, KIF13A, SHPRH, HOMER1, RCC1, SLC37A3, DNAJC3, ZYX, TPR, UBE2E3, LMBR1, ZNF276, CFH, PUS7, KIF11, RAPGEF2, MYO18B, SMARCA4, SCARB1, ZYG11A, MACF1, ZNF638, TULP4, AUH, USP33,
RAB1A, PPP6R1, SNTB2, NOL4L, CUX1, PQBP1, TRAPPC9, PARVB, WNK1, DYNC1LI1, IL6ST, CDK17, PHF21A, RICTOR, MAST2, MAP4K4, CCND3, CDK6, TBC1D14, EYA3, DOCK11, HNRNPD, PRKAR1B, SENP6, FTO,
PHACTR2, HDGF, TUT4, GRB2, SEC14L1, CDC42, REL, TMED10, CHST11, PKIB, FBXO42, NUP210, GOSR1, ZNF496, ANTXR2, ZNF407, MBOAT2, RAP1GDS1, SUCO, TRA2A, BRIP1, LCORL, TLK1, TNPO1, YIPF6,
AIG1, CTNNB1, KHDC4, NDFIP1, SEC24D, THADA, ZFPM2, SIK3, HPS1, DYNC1H1, MYLIP, ATP6V1A, ACVR1, RALY, LIN54, ATP11C, CLINT1, PSMD8, WTAP, TET2, CSNK1A1, ARID5B, LIMA1, TPST2, UBR1,
P2RX1, CTBP2, TUBA1C, CD55, TFPI, SON, CALN1, TAF15, SMYD3, ABL2, PCDH9, RFX3, RBM26, TMOD3, CEMIP2, CENPP, TBCE, UBE2N, GAN, GDNF, FAM13A, NAP1L4, WDFY1, VARS1, HPCAL1,
HBG2, PTGER3, AP1G1, PRRC2B, RPS9, ZNRF3, BMP2K, BACH2, RREB1, SMARCA2, MDN1, ILF3, TAOK3, ESRRB, NMT1, SSH2, ARL15, GNB1, UBE2E1, CNKSR3, RC3H2, NVL, MKLN1, DST, PSMD5,
GCLM, ZFAND3, PIGN, DENND1A, ARHGAP18, HIBADH, FAM216A, TASOR2, ATP5F1C, ASPM, MRPS31, TFCP2, HACD3, TNRC6B, WDR27, PPP6R2, DGCR8, CNOT10, RHOT1, GANAB, TAF1, CDCA2, ANLN, MEIS2, ADGRV1,
EHMT1, SMARCC1, RFWD3, YTHDC2, CEP350, TIMP1, PDE3B, PANK3, PDSS2, MAN1A1, NIBAN2, GGA3, VKORC1L1, ZMYND8, PRKCSH, PPP2R3C, RSRC1, ZFYVE28, MGAT5, GLUL, TIAM2, TGFBR3, AHCTF1, STT3A, DFFA,
MBNL1, BBX, DHCR7, RNF168, MANBA, UBE3D, BAZ2B, TCF12, RRP15, KCMF1, FGF13, DOCK8, TSPAN5, FAM135A, TANK, IARS1, BRAF, PRKRIP1, MITF, RERE, WDR33, ATRN, USP34, AKAP8L, CRKL,
ARHGAP24, TUBB6, FBXL17, EEA1, P4HB, PIK3CA, UCK2, UBR2, FUBP1, ITFG2, ARIH1, ELOVL6, LARP1B, MRPS11, ATF7IP2, CDIN1, MAN2A1, WDPCP, ADGRE5, NKTR, STIP1, CENPE, ALDH1A2, PDCD6IP, SKAP2,
SLC2A3, NEK1, EIF2S3, LAMP2, HNRNPC, YWHAE, QRSL1, BRIX1, YAF2, VIRMA, LONP1, GIGYF2, TOP2B, CHD4, EIF4G2, N4BP2L2, NMU, LIN9, GATAD2B, ZZZ3, BCOR, MYB, XPO4, IGF2BP3, USP15,
IBTK, DNM2, ADCY8, RSL1D1, SEL1L3, PIK3R4, TRIM33, CYBRD1, MARK3, UBE2D2, AAK1, EIF5AL1, ZNF609, CTDSPL2, GAPVD1, ATP1B3, PSME4, ATAD2B, MYO16, PI4KA, PIP5K1B, TMEM245, SLC38A2, ANKRD52, ZFYVE9,
ICA1, POLH, FASTKD1, ZNF148, CARD8, LNPEP, PPP1CB, SLC35F5, PAFAH1B1, POU2F1, SLC19A1, ACTR3B, PRRC2C, CYFIP1, TMEM184B, CCNI, TMEM181, AFG2A, YTHDC1, ARHGAP12, SNX1, CSE1L, TEC, CYTH1, AGO2,
DCP1A, RHBDD2, NCK1, UBC, RUVBL1, TRAPPC8, RHBDD1, ELOF1, MRTFA, MTCL2, SEH1L, USP39, BZW2, EEF2, COP1, PUM2, ZC3HC1, ABCC5, KDM2A, NPAT, RAP1B, SESN1, PELI1, PARD3B, GIPR,
CMIP, SBF2, MAPRE2, VEZT, KHSRP, MAML2, MOB3B, TSC22D2, SOS1, RHEB, ARHGAP6, ZBTB35, KIF24, DNAJC10, PPP1R12A, TRIP11, GART, LBR, PTPN7, POM121C, UBP1, NAA25, NSMCE2, SMAD3, TSC2,
EZH2, CELF2, TYW1, INO80, SLC12A2, BFAR, CFAP161, ANXA11, CCDC88A, FSCN1, AURKA, ATP2A2, CA8, KRT8, LARP4B, USP48, PCSK6, AMOTL1, RSBN1L, HECTD4, PHF3, STMP1, PLEKHA5, DPP9, PDLIM5,
METTL8, SETD5, ANKRD28, VPS8, AGAP1, TES, AP3S1, ATP5F1B, DDX56, ETV6, GABRG3, CBX1, LRRC8B, SETD2, CEP170, ACTN1, MAPK1, SERINC5, PCDHB16, APLP2, ZFR, EPB41, ABCC4, ZNF146, BAZ1A,
TGFB1, CPED1, KPNA4, PCLAF, BLTP2, CDK13, DCHS2, GALNT5, ARFGEF2, STT3B, RPL37, PPA1, MBOAT7, SSR1, CWF19L2, MACC1, CARD11, PRKD3, IFT56, RAB7A, CUL3, SLC7A11, B2M

Gene list: K562 MARAVIROC 10NM 24H
